Modules of co-essential genes from genome-wide CRISPR screens of cancer cell lines (Wainberg and others, 2021)
Organism: Homo sapiens

Module 1800 (enriched for low-density lipoprotein particle clearance): C6orf136, ECHS1, JAK3, LDLR, LDLRAP1, MCEMP1, MYB, PLAGL2, PYCR2, REEP4, SH2B1, SMARCD2, SPI1, TROAP
Module 1801 (enriched for establishment of mitotic spindle orientation): CDK5RAP2, FBXO17, HAS1, IGFBP2, RD3, TRPC7
Module 1802 (enriched for ubiquitin conjugating enzyme activity): BTG2, MYEOV2, TSEN15, UBE2Q1, UBE2R2, USP15
Module 1803: ACACB, ALDH1L2, ANO4, C12orf74, CCDC38, CCDC63, DEPDC4, FAM109A, FAM71C, HIP1R, KERA, LTA4H, MYL2, NUAK1, OAS1, OAS2, RFX4, RPH3A, SLC17A8, SPIC, SYCP3, TMEM116, TMEM119, TMEM233, TSPAN19, UBE3B, ZNF664
Module 1804 (enriched for metallocarboxypeptidase activity): AGBL3, ARHGEF5, ASZ1, ATP6V0A4, CPA1, CPA4, CPED1, CTAGE4, EPHB6, FAM71F2, FLNC, GRM8, IFRD1, MAP2K2, OR9A2, OR9A4, PODXL, PRRT4, PRSS1, RAB19, RNF148, SLC37A3, SMKR1, STRA8, THAP5, TRPV5, TSGA13, TSPAN33, WEE2, ZNF783
Module 1805 (enriched for cAMP binding): CA1, LDHA, RAPGEF2, TAB2, TTC8
Module 1806: ARHGAP15, CFC1, GRIK3, NPAS1, PDLIM2, PLEKHB2, POTEI, RABL2A, TUBA3D, TUBA3E
Module 1807: ACP5, ACSBG2, ADAMTS10, C19orf38, C19orf80, C3, CATSPERD, CELF5, CERS4, CLEC17A, CLEC4G, CNN1, COL5A3, DAND5, DENND1C, DNASE2, ELAVL3, EVI5L, FBN3, FCER2, ICAM1, KDM4B, KLF1, LPPR2, OR7C1, OR7C2, OR7G1, P2RY11, PDE4A, PEX11G, PGLYRP2, PRDX2, PSPN, QTRT1, RAB3D, RAD23A, RGL3, SEMA6B, STX10, SYCE2, TMEM205, TNFSF14, TRIP10, TSPAN16, TUBB4A, VAV1, ZGLP1, ZNF177, ZNF441, ZNF554, ZNF625, ZNF627, ZNF653, ZNF69, ZNF77
Module 1808 (enriched for cellular response to cytokine stimulus): ACOXL, AFF3, AMER3, ANKRD23, ANKRD39, ARHGAP15, ASTL, BAZ2B, BIN1, C2orf15, C2orf49, CACNB4, CCDC138, CFC1, CNGA3, CNNM4, CYP27C1, CYTIP, DAPL1, EN1, FAM178B, FAP, FBLN7, GLI2, GPR45, IL18RAP, IL1F10, IL1RL1, IL1RN, IL37, ITGB6, ITPRIPL1, KCNIP3, KIAA1211L, LMAN2L, LYG1, MARCO, MGAT4A, MITD1, NCK2, NMI, NMS, PLEKHB2, PROC, PSD4, PTPN4, RFX8, RNF149, SCTR, SLC35F5, SLC38A11, ST6GAL2, SULT1C2, TBC1D8, TMEM177, TMEM87B, TNFAIP6, TRIM43, TSGA10, TUBA3D, UPP2, VWA3B, ZRANB3
Module 1809 (enriched for anterograde axonal transport): ATP6V1A, CNOT4, FXR1, FXR2, G3BP2, OTUD4, SRRD, TMEM67, UBAP2L
Module 1810 (enriched for pancreas development): ITPRIPL2, MRFAP1, NKX6-1, NLRP3, UBE2I
Module 1811 (enriched for Cul3-RING ubiquitin ligase complex): ARIH1, CAND1, CUL3, NAA30, NAA35, NAE1, NEDD8, UBA3, UBE2M
Module 1812 (enriched for protein serine/threonine kinase activator activity): CAB39, CCM2, CDC42, ITGB1BP1, KRIT1, MESDC1, MOB4, PDCD10, TAOK1, UBE4B, UBL7
Module 1813 (enriched for axon extension): MTRNR2L8, NPIPA1, PLAC8L1, SEMA5B, SPRY4, UBLCP1
Module 1814 (enriched for odorant binding): CHIT1, OR2G2, OR5K1, OR8H2, TAF15, UBQLN3
Module 1815: C10orf120, DUSP5, EIF5AL1, LIPN, SORCS1, TLL2, UBTD1
Module 1816: CAPN9, CDH15, GALNT2, LBR, OR5H15, PYCR2, UCN
Module 1817: ARL4C, C2orf82, ESPNL, ITM2C, PDE6D, SLC27A4, SPP2, UGT1A7, ZNF770
Module 1818 (enriched for maturation of SSU-rRNA from tricistronic rRNA transcript (SSU-rRNA, 5.8S rRNA, LSU-rRNA)): CCT3, CLNS1A, FBL, NOL10, RPL18, RPS11, RPS16, RPS19, RPS29, RPS9, RUVBL1, RUVBL2, SNRPD2, SYMPK, URI1
Module 1819: ARG2, FGR, FOXL2NB, LAMA4, MSANTD2, NHLRC1, UHRF1BP1, WDR31
Module 1820 (enriched for histone H3 acetylation): CENPB, GFI1, GNG5, HERC1, ING4, KDELR1, LMO2, LYL1, MED13L, PIK3R5, PTPN6, SMARCAL1, SPAST, SPI1, ULK3
Module 1821 (enriched for artery morphogenesis): CD27, FOXC2, NECAP1, STOX2, UNC80, USHBP1
Module 1822 (enriched for lipid homeostasis): BATF3, GNG4, SMCO4, USF1, USF2
Module 1823 (enriched for cytoplasmic stress granule): ANKRD17, CAPRIN1, CNOT3, CNOT4, G3BP1, SERBP1, USP10
Module 1824: CDK11A, CPSF3L, DHDDS, EBNA1BP2, GNL2, NFYC, PSMB2, SF3A3, SNIP1, TRAPPC3, UTP11L, YARS
Module 1825: AGTRAP, ATPIF1, BSND, C1QB, C1orf127, CATSPER4, ECE1, ESPN, EXTL1, FAM131C, FAM76A, FUCA1, GPR3, HTR6, IL22RA1, LDLRAD2, LUZP1, MTFR1L, MUL1, MYOM3, NBL1, NCMAP, NECAP2, NIPAL3, NR0B2, PADI1, PADI3, PRAMEF7, PTAFR, RPS6KA1, RUNX3, SFN, SLC30A2, TCEA3, TNFRSF1B, TRNP1, TSSK3, WDTC1, WNT4, ZBTB8B, ZNF436, ZNF683
Module 1826 (enriched for intrinsic apoptotic signaling pathway by p53 class mediator): HIST1H2AG, OR10Q1, OR2V2, POU4F1, VAT1L
Module 1827 (enriched for telomerase RNA binding): GPATCH8, KHDRBS1, TP53, VEZF1, WRAP53
Module 1828 (enriched for ATP metabolic process): ABRACL, CLVS2, ENPP1, ENPP3, FABP7, HEY2, IFNGR1, IL22RA2, METTL24, MOXD1, MTFR2, NKAIN2, OLIG3, OR2A4, PDE7B, PHACTR2, PRSS35, SAMD3, SGK1, SLC18B1, SLC22A16, SLC35F1, SMLR1, SOGA3, STX11, TAAR2, TAAR6, TAAR8, TCF21, TPD52L1, TRAPPC3L, VNN1, VNN2
Module 1829 (enriched for inorganic anion transport): C11orf84, CHRM1, CPSF7, HRASLS5, MACROD1, METTL12, MS4A15, MS4A4A, MS4A6E, NRXN2, NUDT22, PGA3, PLA2G16, RASGRP2, SCGB1D1, SCGB2A1, SDHAF2, SLC22A10, SLC22A11, SLC22A25, SLC22A6, SLC22A8, SLC22A9, SNX15, SYT7, TMEM109, TMEM179B, TMEM216, VPS37C
Module 1830 (enriched for axon guidance): ADCK3, GCNT3, GFRA1, HPSE2, VAX1, VSTM4
Module 1831 (enriched for glycogen metabolic process): HPS5, PPP1CA, PPP1CC, PPP1R7, UBE2S, VWC2L
Module 1832 (enriched for intrinsic apoptotic signaling pathway by p53 class mediator): E2F1, HSPB8, ICOS, JUNB, WDFY4
Module 1833: BTBD11, HECA, LYPD3, MBLAC2, OTUD3, PCDHGB7, SLC2A13, SNX3, WDR17, WDR41
Module 1834 (enriched for clathrin-dependent endocytosis): AAGAB, AGFG1, ANKH, AP2A1, AP2A2, AP2B1, AP2M1, AP2S1, C10orf88, C15orf57, CLTC, FCHO2, IREB2, NCOA4, PICALM, PPP6C, RAB5C, SLC11A2, STEAP3, TFRC, WDR81, WDR91
Module 1835 (enriched for chromatin): CDK12, PPP1R10, SIRPA, TOX4, WDR82, ZC3H4
Module 1836: C14orf159, CLCC1, COX8C, HSBP1L1, KCTD2, WDSUB1, XPC
Module 1837 (enriched for Fc-gamma receptor signaling pathway involved in phagocytosis): FLRT2, LRRC28, PIK3C2A, POTEI, SPATA4, WASL, WIPF2
Module 1838 (enriched for DNA-dependent DNA replication): BIRC5, DDHD1, OR4A47, PIAS2, RFC3, WNT7B
Module 1839: AIF1L, AK1, AK8, ALDH1A1, ASB6, C9orf16, C9orf43, CCBL1, CERCAM, CIZ1, COL27A1, DBH, DFNB31, FAM73B, GOLGA2, HSDL2, KIAA0368, KIF12, KIF27, LAMC3, LCN8, LRSAM1, MAMDC2, NTMT1, OBP2A, OR1J4, OR1N1, OR1N2, PALM2, PBX3, PHF19, PIP5KL1, PKN3, PPAPDC3, PTBP3, PTGES2, RABEPK, SARDH, SH2D3C, SLC27A4, SNX30, SOHLH1, SPTAN1, TBC1D13, TOR1B, UCK1, USP20, WDR38, ZBTB43, ZBTB6, ZDHHC12, ZNF782, ZNF79
